Gene list: Mouse Es Timecourse GSE75028 1
Species: Mus musculus
Database: Enrichr library RNAseq Automatic GEO Signatures Mouse
Study: GSE75028
Set type: genes differentially expressed between conditions of a GEO RNA-seq study

Up-regulated or higher (250):
Atp7a, Zfp937, Hdac4, Zfp955a, Abl2, Smg1, Mlxip, Plekha8, Mycbp2, Zkscan8, Zfp292, Cramp1, Strn, Gigyf2, Ccnt2, Gm5620, Rab8b, Spin4, Gm12586, Herc1, Agps, Uba6, Shprh, Lbr, Usp24,
Arhgap5, Trrap, Cbx5, Ago2, Atl3, Gm5828, Rps7, Fem1c, Synrg, Ythdc2, Hycc1, Ptar1, Ubr3, Ubxn7, Acvr2b, Atad5, Atrx, Ptpn4, Huwe1, Dync1h1, Aff4, Pank3, Cnot1, Slf2, Dgkh,
Klhl11, Scai, Lman1, Erc1, Gm5900, Lmtk2, Btbd7, Ap4e1, Myo9a, Etnk1, Clasp2, Ubr4, Kif13a, 1810049J17Rik, Apc, Bltp1, Ark2n, Lyst, Gm28437, Garre1, Sepsecs, Ccser2, Dmxl2, Rbfox2, Ccdc88c,
Atad2b, Dicer1, Gm18609, Sec16a, Fbxo48, Zfp445, Nipbl, Nbeal1, Gm10557, Extl3, 5830417I10Rik, Tmem170, Gm7645, Zfp971, Dpy19l4, Ice1, Gm6565, Acap2, Zfp26, Ddx17, Usp37, Pdcl, Nr2c2, Ccdc186, Washc4,
Glg1, Zbed4, Wdfy2, Phc3, Hif1an, Usf3, B230219D22Rik, Htt, Baz2a, Btbd3, Herc2, Epm2aip1, Cmtm4, Gm9938, Rapgef6, Rbm33, Taok1, Atr, Hipk1, 4933427D14Rik, Socs4, Gm7551, Senp5, Vps13c, Gpatch2,
Dcp2, Lcor, Cyld, Rad54l2, Crkl, Supt20-ps, Hipk2, Pdpr, Igsf9b, BC005561, Rpgrip1l, Fam91a1, Cog3, Dmxl1, Zfp442, Garem1, Rpl27-ps3, Gpatch8, Zfp871, Prrc2c, Uhmk1, Rpl34, Macf1, Rictor, Gm38393,
Nceh1, Mbtps2, Zbtb37, Hycc2, Ep400, Golgb1, Gm5898, Cep350, Zbed6, Tnks, Bdp1, Gpam, Ralgapb, Cep170, Mrip-ps, Pign, Zfp955b, Vps13a, Pikfyve, Golga4, Slc35a3, Lnpep, Eml4, Slc4a7, Mga,
Wdfy3, Slc25a30, Cdc40, Ddx3y, Dgkd, D330020A13Rik, Osbpl11, 2900026A02Rik, Ccdc88a, Kif13b, Arhgef12, Prr14l, Setd5, Usp32, Zfp507, Gm8050, Ube3a, Rbm41, Rcor1, Lmbrd2, Tnpo1, Zbtb34, Zfp973, Gm17825, Rnaset2a,
Nnat, Usp45, Rc3h2, Rps2-ps6, Gm20541, Atm, Cers6, Nktr, Kdm5a, Ap5m1, Ankrd28, Arfgef1, Specc1l, Gm2026, Ubn2, Mysm1, Dennd4c, Ncoa2, Cenpf, 2610005L07Rik, Heatr5a, Zdhhc17, Akap13, Bltp3a, Nf1,
Arfgef2, 0610030E20Rik, Cog5, Trappc10, Pdpk1, Ireb2, Aak1, Pou2f1, Lrig2, Marf1, Rev3l, Itch, Adnp, Gm12663, Klhl28, Xiap, Zkscan16, Clock, Zfp318, Usp34, Fnbp1l, Kif3b, Alg10, Mtmr9, Zfp966

Down-regulated or lower (250):
Rpl27rt Ubl7 Gm16199 1810024B03Rik Bola2 Rpl10a-ps1 Sem1 Gm7899 Gm12918 Rpl21-ps6 Gm12331 Gm13341 Snrpc Zfp511 Gm3362 GM15662 Rpl23a-ps3 Gm15599 BC002163 Gm15452 Erhrt-ps Gm16061 Gm6316 Gm4968 Gm7293
Rbis Wiz Gabbr2 Cbr1b Gm10177 Elob Gm11703 Gm10284 Gm14681 Ube2r2 Gm4335 Rpl6l Ndufb4c Gm10327 Scnm1 Gm13123 Cd69 Prelid1 Gm5558 Gm28530 Gm13464 Gm8451 Lyrm4 Marchf5 Atp5if1
Rpl19 mt-Atp6 Gm3650 Psmb2 Akirin2 Gm10163 Wdr53 Kcnmb1 Marchf11 Gm5138 Hras Runx2 Rpl30-ps10 Rpl7a Txndc15 Rplp2 Gm13736 4930444P10Rik Gm10167 Rpl17-ps9 mt-Nd2 Rps24-ps2 Hsbp1 Ctdnep1 Gm10481
Ubl5 Gm11223 Gapdh Smdt1 Gm6767 Rrp1 Smyd2 Lamtor2 mt-Nd4 Wdr83os AI593442 Ahsa2 Gm44578 Fkbp2 Srsf9 Cdk15 Rpl21 Nabp2 Gm12286 Atp5pf Psenen-ps Acer2 Gm2574 Snrpd1 Gm10401
RP23-145I16.3 Insrr Cox5b Gm11517 Alms1-ps2 Gm11353 Rps12l1 Utp3 Gm8226 Rps7-ps3 Rps27a-ps3 Suclg1 Dad1 Rpl19-ps1 Ubb-ps Mrps30 Rab3c Uqcrb Rpl21-ps10 Rps6-ps4 Rps15a-ps7 Ppib Rpl36al Gm17137 Gm13340
Anapc11 Gm13841 Gm42715 Gm7329 Rpl23 Mylk4 Ppa2 Gm12411 Gm6916 Srp14 Gm7985 Bfsp1 Anapc13 mt-Co2 Nudt9 Gm43110 Coq7 Rpl37rt Rtraf Atp5pd Rps26 Tbx5 Gm6758 Elf5 Gm10221
Vit Gm4707 Rps23-ps1 GM11518 Gng5 Gm5845 Gm4691 Cox4i1 Gm6368 Gm11560 Csnk2b Gm29216 Anxa11 Rtraf-ps Gm9645 Sap30l Ankub1 Faxdc2 Aldh7a1 Cd247 Eno1 Hsd17b10 Ube2d1 Rab9 Dnajc17
Itgb6 Mtres1 Nt5c Gm6311 Gm8738 Aimp1 Gm4742 mt-Nd1 Pdcd5-ps Gm9386 Dnah7c Gm12693 Gm17538 Gm3755 Dynlrb1 Mtrnr2l7 Rpl21-ps8 Fgf9 Gm10259 Gm6158 Gm10268 Ndufs6 Gm12191 Eif5b Gm12338
Mrps21 Gm8355 Gm29667 Gm11960 Utp11 Snx3 Gm10146 Ergic3 Gm15427 Gm13092 Rps26-ps1 Gm10108 Hnrnpa3 Gm12503 Gm4835 Gm16409 Ccdc34 Gm5611 Synb Gm6939 Ndufa12-ps Gm6863 Gm4322 Il2ra Rps6-ps1
Rpsa-ps4 Gm7285 Shf Gm9493 GM21833 Epha5 Clta Pdcd2 Gm6741 Gm19040 Rnaset2b Gm3222 Rpl36a-ps2 Pam16l Hdac1-ps Gm9703 Rabl2 Tamm41 Gm12669 Rpl28-ps1 Gm12168 Atp5mk Gm8210 Gm9797 Smarcb1
